Gene list: CPC017 ASC 24H-ttnpb-10.0
Species: Homo sapiens
Database: Enrichr library LINCS L1000 Chem Pert
Set type: genes differentially expressed after treatment with a drug or compound
Resource: https://clue.io/

Up-regulated or higher (65):
- ABHD5 (abhydrolase domain containing 5, lysophosphatidic acid acyltransferase)
- ACSBG1 (acyl-CoA synthetase bubblegum family member 1)
- ADAM17 (ADAM metallopeptidase domain 17)
- ADAMTS8 (ADAM metallopeptidase with thrombospondin type 1 motif 8)
- AGRN (agrin)
- AHCYL2 (adenosylhomocysteinase like 2)
- AKT1 (AKT serine/threonine kinase 1)
- AKT3 (AKT serine/threonine kinase 3)
- ALOX5AP (arachidonate 5-lipoxygenase activating protein)
- ANK1 (ankyrin 1)
- ANKRD12 (ankyrin repeat domain 12)
- AP3S2 (adaptor related protein complex 3 subunit sigma 2)
- APOF (apolipoprotein F)
- ARHGAP33 (Rho GTPase activating protein 33)
- ARHGAP35 (Rho GTPase activating protein 35)
- ARID1A (AT-rich interaction domain 1A)
- ARRB2 (arrestin beta 2)
- ATP6V0E1 (ATPase H+ transporting V0 subunit e1)
- AURKA (aurora kinase A)
- BLNK (B cell linker)
- BLOC1S1 (biogenesis of lysosomal organelles complex 1 subunit 1)
- BMP3 (bone morphogenetic protein 3)
- C6orf62 (chromosome 6 open reading frame 62)
- CASKIN2 (CASK interacting protein 2)
- CCNF (cyclin F)
- CCT8L2 (chaperonin containing TCP1 subunit 8 like 2)
- CCZ1 (CCZ1 vacuolar protein trafficking and biogenesis associated)
- CD81 (CD81 molecule)
- CDKN2D (cyclin dependent kinase inhibitor 2D)
- CLBA1 (clathrin binding box of aftiphilin containing 1)
- CLN3 (CLN3 lysosomal/endosomal transmembrane protein, battenin)
- COCH (cochlin)
- CORIN (corin, serine peptidase)
- CYLD (CYLD lysine 63 deubiquitinase)
- DCAF11 (DDB1 and CUL4 associated factor 11)
- EN1 (engrailed homeobox 1)
- EP300 (EP300 lysine acetyltransferase)
- ETF1 (eukaryotic translation termination factor 1)
- FDFT1 (farnesyl-diphosphate farnesyltransferase 1)
- FUBP1 (far upstream element binding protein 1)
- GABRP (gamma-aminobutyric acid type A receptor subunit pi)
- GCAT (glycine C-acetyltransferase)
- GJD2 (gap junction protein delta 2)
- HESX1 (HESX homeobox 1)
- HUS1 (HUS1 checkpoint clamp component)
- IFT20 (intraflagellar transport 20)
- IGHM (immunoglobulin heavy constant mu)
- KCNS3 (potassium voltage-gated channel modifier subfamily S member 3)
- MSH6 (mutS homolog 6)
- NCK2 (NCK adaptor protein 2)
- NPBWR2 (neuropeptides B and W receptor 2)
- NRF1 (nuclear respiratory factor 1)
- NRTN (neurturin)
- NTRK2 (neurotrophic receptor tyrosine kinase 2)
- NUP42 (nucleoporin 42)
- PAK4 (p21 (RAC1) activated kinase 4)
- PSMA7 (proteasome 20S subunit alpha 7)
- RAC2 (Rac family small GTPase 2)
- RRN3 (RNA polymerase I transcription factor RRN3)
- SASH3 (SAM and SH3 domain containing 3)
- SERPINA6 (serpin family A member 6)
- TMCO1 (transmembrane and coiled-coil domains 1)
- TP53BP1 (tumor protein p53 binding protein 1)
- TRAPPC3 (trafficking protein particle complex subunit 3)
- XBP1 (X-box binding protein 1)

Down-regulated or lower (47):
ADAP2, ADCY2, ADCY9, APBB2, ARMC9, BRD3OS, CACNG4, CAP2, CD84, CDC14B, CENPS, CMAS, CPA2, CXCR5, DDR1, DOCK9, DSG2, DUT, EIF4E2, ENPP1, G6PC2, GPR22, GRID2, HDGFL3, HEMK1,
HGD, HLA-DRA, HNF4A, HNRNPF, IDH3B, LAMA3, LARP1, LDB3, LINC00115, NPR1, NR3C1, NTRK2, NUDT7, PMVK, QTGAL, RAB5A, RAP2A, SH3BP5, TBXA2R, TIMM17B, TLR5, TMEM230
